Organism: Homo sapiens
Source: Enrichr library LINCS L1000 Chem Pert
Set type: genes differentially expressed after treatment with a drug or compound
Resource: https://clue.io/

Up-regulated or higher (15):
- XBP1 (X-box binding protein 1)
- TBC1D1 (TBC1 domain family member 1)
- ANGPT2 (angiopoietin 2)
- CYP1A2 (cytochrome P450 family 1 subfamily A member 2)
- CCDC144A (coiled-coil domain containing 144A)
- IDUA (alpha-L-iduronidase)
- ASPN (asporin)
- MTMR7 (myotubularin related protein 7)
- KBTBD11 (kelch repeat and BTB domain containing 11)
- MAN2B1 (mannosidase alpha class 2B member 1)
- HNRNPH2 (heterogeneous nuclear ribonucleoprotein H2)
- CCND2 (cyclin D2)
- SYK (spleen associated tyrosine kinase)
- GABRA6 (gamma-aminobutyric acid type A receptor subunit alpha6)
- PWP1 (PWP1 homolog, endonuclein)

Down-regulated or lower (9):
OXA1L, SMYD3, CDC14B, MAPKAPK2, ETHE1, PRLH, DHX29, GRM8, PVR

Gene list: CPC001 VCAP 6H-ici-162,846-10.0
